Organism: Rattus norvegicus
Source: Enrichr library DrugMatrix
Set type: genes differentially expressed in rat or human cells and tissues after a compound
Resource: https://ntp.niehs.nih.gov/drugmatrix/

Up-regulated or higher (316):
Aadat, Abcf1, Abhd14b, Acaa1b, Acads, Acadvl, Acox1, Acp5, Acta2, Adamts1, Adra1b, Adra2b, Agpat1, Agxt2, Ak3, Akap17a, Akr1a1, Akr7a3, Amfr, Anapc2, Ap2m1, Apoe, Arhgap8, Asic3, Aspg,
Atf3, Atp13a1, Atp1b1, Atp5mc2, Atp5pb, Baat, Bag6, Bckdk, Bmp4, Bpnt1, Brd2, Bsg, Btbd2, Btg2, Capn15, Cbs, Cbx6, Ccng1, Ccr5, Cdhr5, Cdkn1a, Cdkn1c, Cebpd, Ces1c, Chd1l,
Chd3, Chst10, Cisd3, Clcnka, Coa5, Col18a1, Copz1, Cotl1, Cox5a, Cp, Cpd, Crat, Cryab, Csad, Ctdsp1, Ctsh, Cx3cl1, Cyb561, Cycs, Cyp2e1, Dao, Dapk1, Dcxr, Ddc, Ddx27,
Depp1, Dio1, Dnpep, Dpp4, Dpp7, Dus1l, Dusp2, Dusp3, Dusp5, Echs1, Eef2, Egf, Egr1, Eif4g2, Emc10, Epcam, Ephx2, Etnk1, F3, Faap24, Fahd2a, Fbp1, Fhl2, Flna, Fos,
Furin, Fxyd2, Fzd5, G0s2, G6pc1, Gadd45a, Gamt, Gclc, Gdf15, Gem, Gfra3, Ghdc, Gldc, Glmp, Gnb1, Gpx3, Grn, Gss, Gsta2, Gstm1, Gstp1, Gstt3, Haao, Hadhb, Hand1,
Herpud1, Hipk2, HIST1H4B, Hpn, Hspa5, Hspa8, Ibsp, Id1, Id3, Ier2, Ip6k1, Irf2bpl, Isca2, Isg20l1, Isyna1, Ivd, Jun, Junb, Katnbl1, Kcna2, Khk, Klc1, Klc4, Klf6, Kmt2b,
Kti12, Lamp1, Lamtor1, Ldha, Ldhb, Ldhd, Lrp2, Lrpap1, Lrpprc, Mag, Man2c1, Map2k5, Mbd3, Med25, Mgat3, Mgmt, Miga2, Mrps5, Mtarc2, Myh9, Nat9, Ndrg1, Ndufb10, Ndufv2, Nedd4,
Nedd4l, Nfe2l2, Nherf1, Nit1, Nme2, Nomo1, Nop53, Nptxr, Nr2f6, Ntmt1, Numb, Odc1, Oplah, Orm1, Osgin1, P2rx2, P4hb, Pccb, Pck1, Pcmtd2, Pcolce, Pcsk7, Pde2a, Pdia3, Pdk2,
Per1, Pgam1, Pgap6, Pgk1, Phlda3, Pip5k1c, Pitpnb, Pitpnm1, Pklr, Plau, Plcg1, Plec, Plk2, Pmpca, Ppm1f, Prkd3, Prodh2, Prpf6, Prss8, Psmc1, Psmd2, PTHR1, Pts, Pttg1ip, Puf60,
Pyroxd2, Rab11fip5, Rab17, Rabl6, Rack1, Ramp2, Ranbp1, Rap1gap, Rbpms2, Rest, Ripk4, Rnf10, Rnpep, Rpl10, Rpl10a, Rpl23, Rpl6, Samm50, Sars1, Sdcbp, Sec31a, Selenbp1, Selenop, Sert1, Sgta,
Shank3, Shmt2, Sik1, Slc16a1, Slc17a5, Slc19a1, Slc22a12, Slc22a18, Slc22a2, Slc22a5, Slc25a10, Slc25a25, Slc27a2, Slc38a2, Slc3a1, Slc3a2, Slc6a18, Slc6a8, Slc7a7, Slpi, Smad5, Smim14, Smpd1, Snw1, Sod1,
Sparc, Spp1, Sptbn1, Srrm2, Srsf5, Suclg1, Sulf2, Sult1a1, Sumo3, Swi5, Sypl1, Taldo1, Tbc1d10a, Thnsl2, Timm8a1, Tln1, Tln2, Tmlhe, Tnpo3, Tob2, Tpcn1, Tpsb2, Trim28, Tsc22d1, Tst,
Txnip, Uap1l1, Ubqln1, Ubr4, UGT1A6, Upb1, Uso1, Vipr1, Wbp2, Xpo7, Xylb, Ybx1, Zfp219, Zfp36, Zfp36l1, Zfp36l2

Down-regulated or lower (284):
Lamtor2, Mrps33, Cxxc5, St3gal6, Rbis, Bcap31, Bkgd, Rps5, Tsc22d4, Krt7, Calm2, Tmed9, Glul, Prph, Kgd4, Tuba1b, Plac8, Canx, Atp5f1c, Cdh1, Commd8, Cltrn, Apoo, Lyz2, Adi1,
Rps17, Itm2c, Ltbp4, Ssr2, Zfand6, Txn1, Umod, Rbp1, Sorbs1, Rnasek, Nrep, Hao2, Bnip3l, Mrps23, Eif2s2, Ndufb8, Ndufs2, Mgp, Pgrmc1, Npc2, Chchd3, Sdhb, Mrpl43, RGD1561181, Rad23b,
Rps11, Psma4, Ggh, Pold4, Atp6v1a, Arl6ip5, Mpc1, Rps3a, Ran, Sec11a, Auh, Trappc2, Tmem256, Clta, Ndufa5, Gdi2, Igfbp5, Tacr1, Rps10, Trim35, Gtf2h5, Wfdc2, Apcs, Palm2akap2, Ybx3,
Spp2, Glod5, Pon2, Btf3, Prdx1, Tmem176a, RT1-Da, Mrpl53, Coprs, Pcbp1, Adora3, Tbca, Uba2, Ctsl, Me1, Rraga, Decr1, Hprt1, Cstb, Mrps12, Uxt, Pnp, B3galnt1, Ca2, Uqcrc2,
Gclm, Rida, Degs1, Brk1, Ndufaf8, Rpsa, Fmo1, Psmb3, Hikeshi, Anxa1, Sar1b, Tubb4b, Mrpl32, Nit2, Srsf11, Tmed7, Alas2, Snx2, Nlgn2, Tfam, Ezr, Prlr, HIAT1, Mgst1, Pxmp2,
Vps4a, Gchfr, Rps8, Trir, Mrpl28, Tspan3, Mtch2, Mrps35, Adss2, Fth1, Pfdn1, Ptpro, Tff3, S100a4, Cdc42, Scoc, Fundc1, Emc3, Mrps14, Abhd17c, Dst, Tceal8, Psmb7, Chmp5, Ubl3,
Calml4, Ttc1, Park7, Grpel1, Vps29, Ppp1cb, Adsl, Mif, Tmcc2, Echdc2, Tagln2, Vdac3, Ndufb11, LOC302085, Derl1, Psmd12, Grhpr, Mrpl18, LOC690109, Uqcc2, Psat1, Ccl6, RGD1565157, Cyb5a, Cib1,
Rnf128, Hmgn1, Ncbp1, Erlin1, Bpgm, Timm10, Fuom, Eif2s1, Espn, Ube2b, Eps8, Tspan12, Skap2, Pabir1, Rps15, Msantd4, Ppp1ca, Cul3, Cmpk1, C18h18orf32, S100a16, Selenof, Gbe1, Atp5mf, Dnaja2,
Rhoa, Tmem50a, Anpep, Arf4, Smagp, Atp5mc3, Snrnp27, Mrpl16, Micos10, Acsm2, Anp32e, Snrpb, Hrg, Rpl12, Rpl39, Phpt1, Hsbp1, Psph, Stmn1, Msrb1, Cela1, Cox14, Skic8, Rab5if, Calb1,
Pfdn5, Ciao2a, Npm1, Timm13, Cisd1, Tmem126a, Sub1, Bri3, Ndfip1, Vegfa, Yipf1, Luc7l2, Cops9, Enpep, Popdc2, Rnf5, Arl8b, Mrfap1, Rbm8a, Tceal9, Nubp1, Son, Pecr, Sdhd, Psma6,
Marchf6, Psmb4, Hmgn3, Hspe1, Rpl32, Slc25a3, Serf2, Defb1, Atp6v1f, Galnt11, Rpl35a, Tsen34, Rps20, Cltc, Cd74, Eef1b2, Mrps25, Mrpl41, Cox7b, Pdcd6, Rarres2, Hmga2, Anp32a, Sostdc1, Cmbl,
Tyrobp, Gpr21, Bex3, Atp5mc1, Cdc50a, Aldh6a1, Uqcrh, Tagln, Stmp1

Set: Daunorubicin-3.25 mg/kg in Saline-Rat-Kidney-3d
